Organism: Mus musculus
Source: Enrichr library RNAseq Automatic GEO Signatures Mouse
Set type: genes differentially expressed between conditions of a GEO RNA-seq study

Up-regulated or higher (250):
1500011B03Rik, 1600014C10Rik, 2610524H06Rik, 4833439L19Rik, 4930522L14Rik, 6430548M08Rik, Abcd1, Abcg1, Abcg3, Abhd4, Acvrl1, Alox5, Ampd3, Antxr2, Anxa1, Armc8, Arpc5, Atosb, Atp5f1e, Atp6v0b, Atp6v0e, Atp6v1b2, Atp6v1g1, BC117090, Bcl10,
Bcl2a1a, Bcl2a1b, Birc2, C5ar1, C9orf72, Carm1, Ccl2, Ccl7, Ccng1, Ccr1, Ccrl2, Cd24a, Cd38, Cd53, Cd63, Cd81, Cdc42se1, Cdc42se2, Ceacam10, Chic2, Chil3, Chst15, Ciao2a, Cib2, Cklf,
Clec4a2, Clec4n, Cmtm3, Commd3, Cox7c, Cox7c-ps1, Creb3, Crispld2, Cst3, Csta2, Cstb, Cstdc4, Dazap2, Ddhd1, Dguok, Dhrs7, Dnajc15, Dpy30, Dse, Dusp6, Dynlrb1, Egln1, Ei24, Elane, Elp6,
Entpd7, Fbxo8, Fcer1g, Fnip2, Fosl2, Foxj2, Ftl1, Gbe1, Ggta1, Glipr1, Glipr2, Glrx, Gm11759, Gm5617, Gng10, Gng5, Gnpda1, Gpx1, Gpx4, Gskip, Hacd2, Hebp1, Higd2a, Hnmt, Hscb,
Hsd11b1, Idh1, Ifitm6, Itm2c, Kctd12, Klf6, Klhl24, Klra2, Laptm4a, Lcn2, Ldaf1, Lipa, Lnpep, Lrg1, Lrrc57, Ly96, Lyz2, Mansc1, Marchf1, Med6, Mgl2, Mgst1, Mgst2, Mmp8, Mob3b,
Mpc2, Mpeg1, Mrps15, Mrps16, Mthfs, Mtln, Myd88, Mylip, N4bp2l1, Naaa, Ndel1, Ndufa1, Necap1, Ngp, Notch1, Nrbp1, Ntan1, Pdk3, Penk, Pglyrp1, Pid1, Plgrkt, Plscr1, Ppbp, Ppp1r18,
Ppp3r1, Ppp4c, Prcp, Prr15, Psma5, Psmg4, Ptbp3, Ptprj, Pts, Pttg1ip, Pxylp1, Rab1a, Rab32, Rab4b, Rab8b, Rabac1, Ralb, Rbm3, Rbm47, Rmi2, Zfp36, Rnf144b, Rnf167, Rps14, S100a10,
S100a13, S100a6, S100a8, S100a9, S1pr4, Sat1, Sdcbp, Sdf2, Selenof, Selenot, Sem1, Sema4b, Septin9, Sertad1, Sgk1, Sgms1, Sgpl1, Sirpa, Siva1, Skil, Slc11a1, Slc19a2, Slc23a2, Slc25a24, Slc31a2,
Slc33a1, Slc35c1, Slc35d2, Slc66a3, Slc7a8, Slfn1, Smug1, Snap29, Snx3, Socs1, Spin1, Sptssa, Stambpl1, Stard3nl, Stfa1, Stfa2, Stfa2l1, Stfa3, Stx6, Tfec, Thbs1, Timm8b, Tlr4, Tmbim4, Tmcc1,
Tmem120a, Tmem128, Tmem134, Tmem216, Tmem59, Tmem9b, Tmsb4x, Tnfrsf11a, Trem3, Treml6, Trp53inp1, Tsga13, Tuba1a, Ubl3, Unc93b1, Uqcc5, Uqcrb, Vamp3, Vasp, Vhl, Vim, Vps51, Wsb1, Ykt6, Ywhah

Down-regulated or lower (250):
2310033P09Rik 2510002D24Rik Acin1 Adarb2 Adgrl1 Ahctf1 Prg3 Akap9 Angpt1 Angptl4 Ankrd13a Ankrd26 Apobec3 Arid1b Arid4b Armcx4 Aspm Atad5 Atrx Atxn7 Bace1 Baz1a BC003331 Bdp1 Bod1l
Bptf Brca2 Brd10 Brd3 Brd7 Brd9 Brip1 Cables2 Cacna1d Cacna2d2 Cars1 Cbfa2t3 Ccar1 Ccdc137 Ccdc24 Cd59b Cdc14b Cdca2 Cdk12 Cdk6 Celsr1 Cenpe Cenpf Cep290 Cep295
Cep43 Cep83 Cfap119 Chd2 Chd6 Chd7 Chd9 Chdh Clpb Cmah Cnot3 Cwc27 Dapp1 Dbt Ddx18 Ddx21 Ddx31 Ddx3x Ddx54 Dek Cit Dicer1 Dis3 Dkc1 Dnajc10
Eif2s2 Eif3c Eif4b Eif4g1 Elac2 Elf1 Ezh2 Fam133b Fam199x Fancd2os Fancm Fasn Fkbp4 Foxm1 Foxp1 Fubp1 Fyttd1 Gemin5 Gm5141 Gm5844 GM9864 Golga4 Gon4l Gpatch4 Gpatch8
Gtpbp4 H2-T24 Hirip3 Hmmr Hsp90aa1 Hsp90ab1 Hspa2 Huwe1 Il16 Ino80 Rif1 Ivns1abp Jarid2 Jmjd1c Kif14 Kif20b Kif23 Klf7 Kmt2a Knl1 Knop1 Larp1b Larp4 Larp4b Larp7
Las1l Lmo4 Lnx2 Lsg1 Lss Lyar Macroh2a1 Mbtd1 Mcm10 Mdn1 Mef2c Metap2 Mns1 Mtdh Mybbp1a Mybl2 Myo6 Nfix Nin Nktr Noc4l Nolc1 Nom1 Nop56 Nop58
Nox1 Npat Nsd2 Nsun2 Nsun5 Opa3 Pcf11 Pck2 Pcnt Pdap1 Pde4a Phf20 Phip Plcb2 Plekhh2 Polr1a Polr1f Polr3e Ppil4 Prg4 Prmt5 Prpf19 Prpf40a Prrc2c Psip1
Pum3 Purb Rabl6 Rad50 Ralgapa1 Rapgef1 Rbbp6 Rbbp8 Rbm25 Rbmx Rcn1 Rexo1 Riok1 Rock1 Rpp40 Rrp1 Rrp1b Rsrc1 Rsrc2 Sacs Safb2 Scaf11 Senp6 Serbp1 Setd2
Setd7 Sh2d5 Slc38a10 Sltm Smc1a Smc2 Smc5 Smim1 Son Sptbn1 Srp72 Srrm1 Srsf11 Star Strbp Supt6 Syncrip Tada2a Taf3 Tcerg1 Tcf4 Tcof1 Thop1 Tmem215 Tomt
Tpx2 Trip11 Trip12 Trmt2a U2surp Ubash3a Ubr2 Ubr5 Usp36 Blm Wac Wdr43 Wdr76 Wiz Yeats2 Zc3h15 Zcchc7 Zdhhc20 Zfp106 Zfp292 Zfp994 Zgrf1 Znhit6 Zpr1 Zzz3

Gene set: Binding Syncrip Leukemia Program GSE74178 1
Study: GSE74178
